Gene set: BVD-523
Species: Homo sapiens
Database: Enrichr library LINCS L1000 Chem Pert Consensus Sigs
Set type: genes differentially expressed after treatment with a drug or compound
Resource: https://maayanlab.cloud/sigcom-lincs/#/Download

Up-regulated or higher (245):
BAD, RASGRP3, IQGAP2, CALD1, MKNK2, LOX, WFDC2, MFAP5, DIAPH2, ALDH1A1, TNFAIP8, DECR1, CDH2, AKR1C3, TMEM255A, GNAQ, AQP1, SULT1E1, TRMT112, NFKBIA, NDUFB1, SELE, KRT13, CSTA, P2RY14,
BTG2, GPX7, PPP2R2B, SP140L, CNN1, ALDH18A1, RAB11FIP1, MINDY1, ATP5MC2, YPEL5, SIAH2, TBL1XR1, ACAT2, TSC22D3, ELF1, TAP1, SLC44A4, MEIS1, BEX4, NYNRIN, HLA-B, ISG20, TMEM140, SLC2A10, TOX,
CPNE1, SULT1A1, PTGER4, BIRC3, EFNA1, TRIM5, SELENOP, CLDN1, PRKCH, CIRBP, PLAAT4, SYNE2, DMD, IFI6, LITAF, SCD, KRT5, IFIT3, OAS2, FOSL2, AQP3, BAMBI, ZNF652, CAMLG, AHNAK2,
FOXN3, PDCD4, MYL6, NFKBIE, IFIT1, CLIC3, TRIM22, IFIH1, LPP, ADRB2, TP53I3, RASSF2, SCP2, C1RL, BBOX1, TMEM59, CFH, NDN, CRIP1, SIRT3, FKBP1B, CFB, RSAD2, PDGFD, ABLIM1,
HLA-F, C3, TNFSF10, PIK3C2B, GATM, ERBB2, PAH, SGPL1, RPS26, HSPB1, RGS13, F5, NNT, PDLIM1, GRAMD1C, MYL9, PHF11, VPS13C, COL9A3, ATP5F1E, GSTA1, TYRP1, MAGED2, NHERF1, TPM2,
MZT2A, LBH, BST2, ISG15, JAM2, TRIM16, PSMB8, COBLL1, ACTG2, NUPR1, ZBTB10, TMT1A, ALDH5A1, ASPN, CD40, MSMB, LAMP3, NSG1, LMO2, AOPEP, IFI44L, AHNAK, BDH2, SORD, DDIT4,
KYNU, PIK3IP1, ALDH3A1, RNF7, BMP4, DNAJB4, ARMCX6, IL32, B4GALT4, GOLGA8H, FGFR3, ARMCX2, MGP, CFLAR, GRHPR, ADH1C, ADGRG6, TNFAIP3, TSPAN31, ARPC2, ATRAID, CD96, ADIRF, ST6GALNAC2, EAPP,
MX2, PHACTR4, IFI27, ERG28, TMCC1, POLR2G, ORAI3, SULT1A2, CTSH, CYP4B1, IFITM1, RHOBTB1, S100A10, IFI44, PABPC3, MSMO1, MX1, SERF2, UBE2A, USP9Y, RBM34, BTG3, DDX60, ALCAM, GSTP1,
MSLN, PPP1R16B, ARHGEF3, COX7B, SLC4A4, TMEM258, TSPYL4, STAT1, OLFML2A, MVP, CES1, MATN2, CXADR, ACTA2, GNPTAB, HERC6, VAT1, TM7SF2, RNF128, ZSCAN31, MRPS16, MAGT1, MXRA5, PCYOX1, PIGP,
IFITM2, SWAP70, GOLGA8A, FILIP1L, ADD3, DAXX, CRABP2, TNS3, RGCC, PDZK1, RFX5, KCNN2, MXI1, E2F2, IFIT5, SGCB, OSBPL9, LY75, FABP4, ATP5PD

Down-regulated or lower (247):
ALOX15B, RRM2, NDP, PHLDA2, BRD4, FXYD5, INHBB, TPSB2, SCGN, BYSL, MCM7, SNRPB, S100A9, CTPS1, DUSP4, CHST2, CYBB, ENG, PLPP3, NOP2, NELL2, RND3, GATAD2A, EGR3, COTL1,
TFPI2, RRP12, HK2, DUSP6, MAT2A, MIOS, RAC2, BIN1, MRPS2, EPHA2, MMP19, CDCP1, NPRL2, HGS, DUSP5, SATB2, GNG11, MCM5, EPHB2, TMEM158, EIF3B, GABRE, SRGN, S100A8, TGFB1,
CIAO3, ZBTB18, MAGEA4, YKT6, DDAH1, MMP1, TRIB3, TFAP2C, CNPY3, NT5E, LMNB2, SLC20A1, COPS3, PSRC1, HBD, ETV4, RRS1, PROCR, S100A12, NAMPT, DDX39A, ETV5, SPRY2, MNDA, FCGR2C,
PCLO, LBR, CHI3L1, NPTX2, B4GALT3, FPR1, HAS2, NETO2, PFKL, PSMD2, FJX1, PLA2G2A, BOP1, ATG101, CENPE, FAR2, JCHAIN, CD163, CCL20, TBXAS1, HMOX1, MLPH, RTN2, IPO13, PUF60,
MOXD1, MCOLN1, TNC, MYC, TIMM9, AGAP1, TENT4A, TIAM1, LTF, LMNA, RNF167, ECT2, PTX3, HPCAL1, CREB1, MRTO4, SH2B3, EMP1, CAMP, DLC1, SNU13, EREG, TPM4, CLGN, TFF3,
FAM3C, MCM3, APOBEC3B, CD320, DPYSL2, SLC25A14, PRKAR2B, HMGA1, PAK1IP1, EGFL7, NOP16, CLIP2, GNA11, CCDC86, SYT1, PHLDA1, SHB, POPDC3, PDGFRA, TPSAB1, JMJD6, CEMIP, MTCL1, TRIM28, PRRX1,
CTSL, PPARG, MYO10, DVL1, LMO4, DLGAP5, ITGB5, DNTTIP2, IL13RA2, CIT, PMP22, SLCO4A1, CXCL1, ALDH1A3, DKC1, HBEGF, DRAP1, STEAP1, MMP3, CDC20, BMP2, BIRC5, COL6A1, PCDH9, FUT1,
PCSK1, CPSF4, CARMIL1, AKAP12, ANGPTL4, GEM, MMP9, GFPT2, AKR1B1, RTN1, ADORA2B, FOSL1, P3H2, PLAUR, FCGR3B, TGFBI, MPRIP, APMAP, PI3, IER3, MFHAS1, UBE2S, MAGEA3, SERPINE2, GCLM,
PRSS3, NRCAM, TNFRSF12A, CD9, SOX9, TMEM70, EFHD2, MTRR, SLC35F2, PNKP, EFNB2, LIF, TRIB1, NNMT, TWIST1, CD55, S100P, SLC1A3, MAN1C1, CXCL8, SMOX, RHOBTB3, PFDN2, STC1, COL6A2,
SLC52A2, STEAP3, CXCL3, TOMM40, CLDN3, FCGR2A, ODC1, EGR1, UPP1, TRIP13, ANK2, ENC1, DCLK1, LCP2, TLR4, CNOT3, SPRY4, NAV3, IL7R, CCNB1, RGS4, PNP
